UBASH3A
Homo sapiens, Harmonizome dataset LINCS L1000 CMAP CRISPR Knockout Consensus Signatures

ubiquitin associated and SH3 domain containing A. This gene encodes one of two family members belonging to the T-cell ubiquitin ligand (TULA) family. Both family members can negatively regulate T-cell signaling. This family member can facilitate growth factor withdrawal-induced apoptosis in T cells, which may occur via its interaction with AIF, an apoptosis-inducing factor. Alternative splicing of this gene results in multiple transcript variants. [provided by RefSeq, Aug 2011] (NCBI Entrez Gene Database, 53347)

Link: https://ncbi.nlm.nih.gov/gene/53347
Set type: gene perturbation
Association: gene-gene associations by differential expression of gene A following perturbation of gene B
Measurement: gene expression by L1000 assay

Increased expression (250):
PAK1, TFF1, EIF1AY, SORD, PBX1, NELL2, GREB1, NTS, KDM5D, ENO2, PODXL, RPS4Y1, OLFM1, CPVL, NQO2, KIF20A, ZBTB18, DCXR, AARS1, HBB, SELL, USP7, STON1, PRKCA, BCHE,
ANXA6, RNASE2, ST3GAL6, DPYD, CCR2, KCNN2, CLNS1A, GPR183, SLC5A6, ACP3, WT1, SPC25, NUSAP1, LRIG1, GSTA4, PRC1, TRIB2, FOXM1, ALDH1A2, FLOT1, KIF15, ALG8, NME4, ALDOC, GNAQ,
KCTD3, PSIP1, IMPDH2, SLC47A1, NR2F1, DHCR7, DHFR, H1-10, TMEM158, MNDA, TRMT5, AKAP7, DLGAP5, FCN1, PLN, ANKS1B, LMNB1, PSAT1, CD1D, CHN2, HMGB2, RARRES1, LGALS13, CDH3, CDC45,
DIRAS3, TLR4, DHTKD1, HIP1, RNASE6, SNX10, AGPAT1, NCAPD3, REG1A, BPHL, RNF144A, NT5DC2, GZMB, ABHD10, NUCKS1, SLC2A4RG, TPX2, CADPS2, PRF1, CCNF, HAL, PSRC1, KIF1B, ENPEP, GINS1,
VANGL1, CYP39A1, NARS2, ARHGAP6, L1TD1, TNFSF13B, ANP32E, CNPY3, CALML4, TCFL5, ZDHHC6, ACAT2, SVIL, IL18RAP, FECH, SKA1, CDC25C, SLC27A2, GRB14, MTARC1, PMEL, ERAP2, TIMELESS, PTPRZ1, GLO1,
ALDH6A1, TCEAL2, MAP3K5, SORL1, LIG1, PCGF2, C1orf115, ITGA4, GCA, GATA6, PLGRKT, RLN1, SERPINB6, GPM6A, SET, OIP5, GRIA2, ISOC1, ANP32A, RFC3, FGR, SLCO1B3, PRIM1, S100A12, KHK,
TM7SF2, LTA4H, UNC119B, FAM20B, MLEC, KIF4A, EIF2AK2, IL33, NIPSNAP1, CDC20, SEPHS1, POLE2, ARID4A, EHHADH, CEP15, PEX6, MRPS2, MCM2, HDAC6, ARG1, KIF23, SALL1, CCNA2, CYP7A1, REG3A,
NEIL3, APMAP, CASP1, PTTG1, KLHL23, GANAB, ZNF589, HSDL2, RPIA, HIPK1, TYRP1, TMEM38B, FBXO11, SUCLG2, NCAPG2, TMEM106C, CFP, HADHA, MCM6, LIN28A, PITPNC1, SLC25A15, SERBP1, LGR5, RNASEH2A,
MPHOSPH9, DIO1, FIRRM, BIRC5, SNRPA, SLC39A6, CENPF, OLFM4, INSIG1, SAMHD1, ASF1B, CYP26A1, GAB2, PRTN3, RPS6KC1, CD2, XK, SPAG5, COQ8A, RSAD1, DDX3Y, PAH, MAP2K5, NKG7, MKI67,
RUVBL1, ZNF204P, RNF41, CEP55, RHOT1, NEFH, MDFIC, STEAP1, CCKBR, AKT3, RERE, FAM149A, PIP4K2B, EMP3, SUPT16H, KLK2, NEK2, ASPM, SF3B3, GLOD4, PIMREG, SYNE2, PARPBP, SALL2, POLD3

Decreased expression (248):
AKR1C2, HSPA1A, FABP4, IFI27, GAPDH, FN1, KRT7, AKR1C1, ID3, KRT14, SGK1, ID1, FTH1, PERP, CRYAB, MGLL, AMIGO2, ATF3, IFI6, PEG10, CCN2, DYNLL1, MAGEA3, XIC, GPNMB,
ISG15, KRT17, KRT23, CTSD, GPRC5A, EMP1, MIR22HG, HMOX1, TIMP3, POLR2D, MT1E, SNAI2, SLC25A14, ARMCX3, RND3, SLPI, SLC38A1, SGCE, PLEKHM1, DKK1, NNMT, MT1X, TM4SF1, KLF5, CADM1,
CA12, JUP, SLC31A2, ABHD3, ANO10, PXDN, C1S, IKBKE, WSB1, VAMP8, TFPI2, BMP2, UCHL1, HSD17B2, FABP5, LPAR1, TUBA4A, DLK1, CXCL13, C1QA, GAREM1, AKR1B1, JUNB, SEMA3C, MVP,
MT1F, CDKN1A, MMP2, MT1G, POU2AF1, SIK1, ASS1, RTN2, THBS2, KRT16, TNFRSF12A, RAB9A, DNAJA3, EIF2S3, TNFSF10, CLEC3B, NFATC3, LAMB3, STC2, S100A2, MX1, PXDC1, MT1M, HTRA1, KRT5,
EFNA1, C1QB, LY96, FADS3, PENK, C3, TAC1, ITGBL1, COMP, PLXND1, MT1H, SMAD7, CYTL1, GNG11, KLHL24, COL2A1, DUSP5, HSPH1, IFI44L, FGFR1, AKR1B10, RRAGC, EZR, EIF5A, INPP4B,
SPINK1, IER5, ATP9A, LIMS1, MLLT11, TRIM29, PLIN1, ABCC3, RGS13, AMOTL2, MFAP5, GCNT3, GLRX, ADIRF, CCNG2, KRT19, PARP12, DCN, DOCK9, FHL2, FOXD1, DNAJB2, DSE, BIK, SIX1,
THBS4, CYP4B1, LIMCH1, HSPB1, LYPD3, MT2A, CASP2, CEACAM6, PIP, TMBIM1, SDC4, BCL3, SOX4, MALL, MT1HL1, TGFA, TCIM, MN1, TMEM70, MYBPC1, PLAU, LTBP2, LUM, NFKBIA, SLC26A2,
TAX1BP3, MXRA7, KRT15, FOSB, RGS3, LHFPL2, RIN2, GPR137B, LEPROT, CXCL14, SERPING1, ASPH, SOX9, AKR1C3, SFN, SERPINB5, SLC12A2, MID1, ELF3, BEX4, GLS, STK39, GPX2, TUFT1, BCAS1,
TFRC, ZFHX4, PLK2, SOD2, MAFF, COL6A3, PFKFB3, NDE1, SPRR3, HSPB8, POLDIP2, GADD45A, MYC, ANGPTL4, CD58, NEAT1, INHBA, TMEM243, BICC1, BGN, SLC35G2, HMGCS2, CYB5R1, TICAM1, UBE2L6,
KLF6, TIMP2, CYB5R2, EYA1, AMDHD2, FBLN2, ZBTB35, TNS3, CD79B, WASL, CKS2, UPK1B, IGF1R, SIRT3, CXCL8, TMEM165, CLEC2B, TP63, PPARG, SPRR1A, ETHE1, G0S2, PHLDA3
